Gene list: DPP3
Species: Homo sapiens
Database: Harmonizome dataset CM4AI KOLF21J CRISPRi Gene Perturbation Atlas
Description: dipeptidyl-peptidase 3. This gene encodes a protein that is a member of the M49 family of metallopeptidases. This cytoplasmic protein binds a single zinc ion with its zinc-binding motif (HELLGH) and has post-proline dipeptidyl aminopeptidase activity, cleaving Xaa-Pro dipeptides from the N-termini of proteins. Increased activity of this protein is associated with endometrial and ovarian cancers. Alternatively spliced transcript variants have been found for this gene. [provided by RefSeq, Feb 2012] (NCBI Entrez Gene Database, 10072)
Set type: gene perturbation
Association: gene-gene perturbation associations by differential expression of gene A following perturbation of gene B
Measurement: gene expression by RNA-seq

Increased expression (235):
OR2A25, CBY2, CRYBA1, SMIM41, TEX12, TMPRSS4, PTGER4, PCDHB9, PLIN4, RAD21L1, CACNG2, ABCC9, UNC93A, NHLRC1, C1orf146, ASGR2, DRC3, CCNI2, SPATA16, SLC38A7, PLCD4, PSPN, ARHGAP36, KNG1, SPINK4,
SLC26A1, GALR2, CDH5, ACTL8, CARD18, EQTN, GRP, SBK3, RPEL1, P2RY6, OSMR, SLC22A16, TBX22, PPBP, TRIM15, CELA3B, HCST, TRPC5OS, MYBPC3, PTGFR, C9orf152, FAM221B, MAGED4, OTUD6A, UNC45B,
FHL5, PNOC, ASB10, CEP295NL, TKTL1, SLC35G6, PBOV1, BSX, CD151, EPCIP, DUSP29, JAML, PLPP4, SPMAP1, OTOS, GBP4, PIWIL3, MCHR1, OPRM1, TEX46, RHEX, PNMA6F, TBC1D3I, ADAMTSL4-AS2, IRF2-DT,
TMT1B, LOC122526780, LOC124902436, H2BC12L, H4C14, ZNF521, TRPC7, PTH, C6, CLDN23, CCR3, PIWIL1, ADGRG1, CXCL16, ITK, C1orf87, GDF7, ASIC3, TSTD2, KRT80, PDF, SAG, XKR3, GPR37L1, ZNF705D,
LRRN4CL, LTF, PRB3, GCM2, PDCD1LG2, DNAJC22, FOSB, SCGB1A1, ZMYND15, CYBB, PIR, CHRNA6, FCRL2, SUN3, GCM1, APOL3, KCNJ10, RNF222, ZMYND10, HAND2, HS3ST6, DLX3, ZCCHC12, VWA3A, TTBK1,
CGB7, S100A12, CXCR2, GLOD5, LCN2, KLF4, SPATA3, CPA3, LMOD3, ZSCAN4, PCDHGB5, FNDC9, GNA15, CCL15, OLR1, MUC16, DNAJB13, KRT17, PAGE2, BIN2, SLN, SNAI2, ESPNL, ADAM20, PCDHAC1,
DNAH5, PGM5, BANF2, CD22, APOA5, NPY2R, ASCL5, XCR1, SDSL, MB, ITPKC, SPAG6, PHOX2A, KRTAP5-5, SLC38A8, SGCG, FGF7, IL23R, ARGFX, CYTH4, PRSS21, TNFRSF6B, HIPK3, SFMBT1, TCF15,
UBQLN1, WFS1, MMP21, RSPH14, PRPH2, PDZD7, SPRED2, FUT8, TESK1, SLC25A43, N4BP2L1, MEIKIN, PIGL, GNA14, MOCOS, WDFY2, CSDE1, POU6F1, PSTPIP1, NTAQ1, PROSER2, DNPH1, LRCH2, DGAT1, PEX13,
FBLL1, BNIPL, RBBP6, CYP46A1, WDHD1, KCNC1, MCCC2, GNGT1, MON1B, SNX11, AKAP8L, SNX15, ELP4, ZFP1, GMPR, DCLRE1C, DAB1, PGAP1, INTS11, RPS6KC1, CPEB3, SLC66A3, NEU1, MGRN1, C19orf85,
HTRA3, HTT, COPG2, KIRREL2, CC2D2A, ZDHHC22, CFAP418, FERRY3, JRK, ZNF407

Decreased expression (119):
- CSRP1 (cysteine and glycine rich protein 1)
- APOBEC3G (apolipoprotein B mRNA editing enzyme catalytic subunit 3G)
- BEAN1 (brain expressed associated with NEDD4 1)
- RELN (reelin)
- CHDH (choline dehydrogenase)
- SMYD4 (SET and MYND domain containing 4)
- PTMA (prothymosin alpha)
- C5orf58 (chromosome 5 open reading frame 58)
- ZBTB2 (zinc finger and BTB domain containing 2)
- JPH2 (junctophilin 2)
- RHPN1 (rhophilin Rho GTPase binding protein 1)
- SLC25A20 (solute carrier family 25 member 20)
- RFPL2 (ret finger protein like 2)
- CCDC63 (coiled-coil domain containing 63)
- GALNT13 (polypeptide N-acetylgalactosaminyltransferase 13)
- PDK1 (pyruvate dehydrogenase kinase 1)
- ATP5MC1 (ATP synthase membrane subunit c locus 1)
- KIF1B (kinesin family member 1B)
- GGH (gamma-glutamyl hydrolase)
- KLHL14 (kelch like family member 14)
- ABHD2 (abhydrolase domain containing 2, acylglycerol lipase)
- CLCN2 (chloride voltage-gated channel 2)
- WDR12 (WD repeat domain 12)
- RALGAPA1 (Ral GTPase activating protein catalytic subunit alpha 1)
- PGM1 (phosphoglucomutase 1)
- FDX1 (ferredoxin 1)
- NECAB3 (N-terminal EF-hand calcium binding protein 3)
- LDHC (lactate dehydrogenase C)
- FGF8 (fibroblast growth factor 8)
- BHLHE40 (basic helix-loop-helix family member e40)
- GPR78 (G protein-coupled receptor 78)
- BARX1 (BARX homeobox 1)
- CAAP1 (caspase activity and apoptosis inhibitor 1)
- ASB14 (ankyrin repeat and SOCS box containing 14)
- SMTNL1 (smoothelin like 1)
- ZNF575 (zinc finger protein 575)
- OR2AT4 (olfactory receptor family 2 subfamily AT member 4)
- MEOX1 (mesenchyme homeobox 1)
- PEX12 (peroxisomal biogenesis factor 12)
- MAP3K4-AS1 (MAP3K4 antisense RNA 1)
- IFIT2 (interferon induced protein with tetratricopeptide repeats 2)
- COX7A1 (cytochrome c oxidase subunit 7A1)
- SMPDL3A (sphingomyelin phosphodiesterase acid like 3A)
- FAM167A (family with sequence similarity 167 member A)
- WNT3A (Wnt family member 3A)
- KCNE3 (potassium voltage-gated channel subfamily E regulatory subunit 3)
- TMEM100 (transmembrane protein 100)
- LOC124900192 (uncharacterized LOC124900192)
- H4C11 (H4 clustered histone 11)
- FIBIN (fin bud initiation factor homolog)
- KPNA7 (karyopherin subunit alpha 7)
- SERPINB8 (serpin family B member 8)
- CASQ1 (calsequestrin 1)
- ZNF534 (zinc finger protein 534)
- ZNF541 (zinc finger protein 541)
- NOS2 (nitric oxide synthase 2)
- CLEC4D (C-type lectin domain family 4 member D)
- P2RX1 (purinergic receptor P2X 1)
- SHISA3 (shisa family member 3)
- NMBR (neuromedin B receptor)
- OTULIN (OTU deubiquitinase with linear linkage specificity)
- ASXL1 (ASXL transcriptional regulator 1)
- PTGDS (prostaglandin D2 synthase)
- SEMA5A (semaphorin 5A)
- ZNF813 (zinc finger protein 813)
- USP32 (ubiquitin specific peptidase 32)
- PGBD1 (piggyBac transposable element derived 1)
- GSR (glutathione-disulfide reductase)
- CXXC5 (CXXC finger protein 5)
- DLEC1 (DLEC1 cilia and flagella associated protein)
- FBP1 (fructose-bisphosphatase 1)
- FAM178B (family with sequence similarity 178 member B)
- HPCA (hippocalcin)
- TINCR (TINCR ubiquitin domain containing)
- TBC1D1 (TBC1 domain family member 1)
- NPR2 (natriuretic peptide receptor 2)
- CASKIN1 (CASK interacting protein 1)
- TRIM73 (tripartite motif containing 73)
- DISC1 (DISC1 scaffold protein)
- TPBG (trophoblast glycoprotein)
- HCFC1 (host cell factor C1)
- ATRAID (all-trans retinoic acid induced differentiation factor)
- CTXN1 (cortexin 1)
- ADPGK (ADP dependent glucokinase)
- RRP36 (ribosomal RNA processing 36)
- RPS24 (ribosomal protein S24)
- MVB12A (multivesicular body subunit 12A)
- NTNG1 (netrin G1)
- PTTG1 (PTTG1 regulator of sister chromatid separation, securin)
- HRC (histidine rich calcium binding protein)
- EME2 (essential meiotic structure-specific endonuclease subunit 2)
- TGFBI (transforming growth factor beta induced)
- VMAC (vimentin type intermediate filament associated coiled-coil protein)
- S1PR1 (sphingosine-1-phosphate receptor 1)
- CCL26 (C-C motif chemokine ligand 26)
- ZNF784 (zinc finger protein 784)
- DCLK2 (doublecortin like kinase 2)
- RNF157 (ring finger protein 157)
- CDKL2 (cyclin dependent kinase like 2)
- AK1 (adenylate kinase 1)
- PGBD5 (piggyBac transposable element derived 5)
- FKBP3 (FKBP prolyl isomerase 3)
- RRP8 (ribosomal RNA processing 8)
- SIVA1 (SIVA1 apoptosis inducing factor)
- MAP6D1 (MAP6 domain containing 1)
- SMPD2 (sphingomyelin phosphodiesterase 2)
- WDR54 (WD repeat domain 54)
- HGS (hepatocyte growth factor-regulated tyrosine kinase substrate)
- EFCAB10 (EF-hand calcium binding domain 10)
- APPL2 (adaptor protein, phosphotyrosine interacting with PH domain and leucine zipper 2)
- DHX33 (DEAH-box helicase 33)
- SNX7 (sorting nexin 7)
- CDA (cytidine deaminase)
- CGREF1 (cell growth regulator with EF-hand domain 1)
- NOVA1 (NOVA alternative splicing regulator 1)
- RPL35 (ribosomal protein L35)
- USP27X (ubiquitin specific peptidase 27 X-linked)
- UTP20 (UTP20 small subunit processome component)
- ZNF770 (zinc finger protein 770)
